Gene list: dexibuprofen-3094
Species: Homo sapiens
Database: Harmonizome dataset CMAP Signatures of Differentially Expressed Genes for Small Molecules
Set type: small molecule perturbation
Association: gene-small molecule associations by differential expression of gene following small molecule perturbation
Measurement: gene expression by microarray

Increased expression (97):
- COL7A1 (collagen type VII alpha 1 chain)
- PRKY (protein kinase Y-linked (pseudogene))
- ATP2B2 (ATPase plasma membrane Ca2+ transporting 2)
- NENF (neudesin neurotrophic factor)
- GNA11 (G protein subunit alpha 11)
- CD47 (CD47 molecule)
- PURG (purine rich element binding protein G)
- SMTN (smoothelin)
- IFITM1 (interferon induced transmembrane protein 1)
- MMP14 (matrix metallopeptidase 14)
- RDH5 (retinol dehydrogenase 5)
- KDM4C (lysine demethylase 4C)
- FBXO22 (F-box protein 22)
- FOXO1 (forkhead box O1)
- DESI2 (desumoylating isopeptidase 2)
- DPEP2 (dipeptidase 2)
- SPR (sepiapterin reductase)
- TNFRSF4 (TNF receptor superfamily member 4)
- DVL2 (dishevelled segment polarity protein 2)
- CDC42EP2 (CDC42 effector protein 2)
- TRIM3 (tripartite motif containing 3)
- OLFML2A (olfactomedin like 2A)
- PLPP3 (phospholipid phosphatase 3)
- DMP1 (dentin matrix acidic phosphoprotein 1)
- MAST2 (microtubule associated serine/threonine kinase 2)
- LDB1 (LIM domain binding 1)
- RPL35A (ribosomal protein L35a)
- FBXO31 (F-box protein 31)
- MTHFSD (methenyltetrahydrofolate synthetase domain containing)
- MYO1B (myosin IB)
- XYLB (xylulokinase)
- RIPOR1 (RHO family interacting cell polarization regulator 1)
- LSM14B (LSM family member 14B)
- KRT8P12 (keratin 8 pseudogene 12)
- TBCD (tubulin folding cofactor D)
- FCF1 (FCF1 rRNA-processing protein)
- FZR1 (fizzy and cell division cycle 20 related 1)
- RAP1GAP2 (RAP1 GTPase activating protein 2)
- FAS (Fas cell surface death receptor)
- SORBS1 (sorbin and SH3 domain containing 1)
- ZNF528 (zinc finger protein 528)
- DNAI2 (dynein axonemal intermediate chain 2)
- NR4A3 (nuclear receptor subfamily 4 group A member 3)
- TFAP2A (transcription factor AP-2 alpha)
- ALDH3B1 (aldehyde dehydrogenase 3 family member B1)
- VSNL1 (visinin like 1)
- PLCL2 (phospholipase C like 2)
- PPFIBP1 (PPFIB scaffold protein 1)
- DLG4 (discs large MAGUK scaffold protein 4)
- SNTG1 (syntrophin gamma 1)
- RELN (reelin)
- SIGLEC7 (sialic acid binding Ig like lectin 7)
- PNPLA4 (patatin like domain 4, phospholipase and triacylglycerol lipase)
- RPL7 (ribosomal protein L7)
- PIGR (polymeric immunoglobulin receptor)
- GAREM1 (GRB2 associated regulator of MAPK1 subtype 1)
- SEMA3C (semaphorin 3C)
- CACNB3 (calcium voltage-gated channel auxiliary subunit beta 3)
- KCNQ1 (potassium voltage-gated channel subfamily Q member 1)
- GNAT2 (G protein subunit alpha transducin 2)
- MEAK7 (MTOR associated protein MEAK7)
- RPS28 (ribosomal protein S28)
- TIMP2 (TIMP metallopeptidase inhibitor 2)
- FST (follistatin)
- MPZL1 (myelin protein zero like 1)
- STOM (stomatin)
- KCNG1 (potassium voltage-gated channel modifier subfamily G member 1)
- ZNF235 (zinc finger protein 235)
- NCAPH2 (non-SMC condensin II complex subunit H2)
- GIT1 (GIT ArfGAP 1)
- FASTK (Fas activated serine/threonine kinase)
- POU2F2 (POU class 2 homeobox 2)
- EEA1 (early endosome antigen 1)
- SLC24A1 (solute carrier family 24 member 1)
- DICER1 (dicer 1, ribonuclease III)
- LTBP4 (latent transforming growth factor beta binding protein 4)
- SPARC (secreted protein acidic and cysteine rich)
- ERAP1 (endoplasmic reticulum aminopeptidase 1)
- AP1S1 (adaptor related protein complex 1 subunit sigma 1)
- TCAF1 (TRPM8 channel associated factor 1)
- KHK (ketohexokinase)
- STS (steroid sulfatase)
- ZC3H13 (zinc finger CCCH-type containing 13)
- THRB (thyroid hormone receptor beta)
- GLCE (glucuronic acid epimerase)
- NPHP1 (nephrocystin 1)
- MNMIP1 (manchette microtubule inner protein 1)
- TENT5C (terminal nucleotidyltransferase 5C)
- EPHX1 (epoxide hydrolase 1)
- BRS3 (bombesin receptor subtype 3)
- PVR (PVR cell adhesion molecule)
- SIGLEC8 (sialic acid binding Ig like lectin 8)
- PENK (proenkephalin)
- ARHGEF10 (Rho guanine nucleotide exchange factor 10)
- AFDN-DT (AFDN divergent transcript)
- GPX2 (glutathione peroxidase 2)
- PRB3 (proline rich protein BstNI subfamily 3)

Decreased expression (96):
- MDFI (MyoD family inhibitor)
- ANO10 (anoctamin 10)
- PLPPR1 (phospholipid phosphatase related 1)
- FBXL6 (F-box and leucine rich repeat protein 6)
- PIEZO1 (piezo type mechanosensitive ion channel component 1 (Er blood group))
- MAP1S (microtubule associated protein 1S)
- IL2 (interleukin 2)
- OAS1 (2'-5'-oligoadenylate synthetase 1)
- GPR35 (G protein-coupled receptor 35)
- SPHK1 (sphingosine kinase 1)
- TAF13 (TATA-box binding protein associated factor 13)
- TINF2 (TERF1 interacting nuclear factor 2)
- CRYL1 (crystallin lambda 1)
- CEP170B (centrosomal protein 170B)
- AP5S1 (adaptor related protein complex 5 subunit sigma 1)
- ECM2 (extracellular matrix protein 2)
- IRS1 (insulin receptor substrate 1)
- RAC3 (Rac family small GTPase 3)
- PLD3 (phospholipase D family member 3)
- ZC3H3 (zinc finger CCCH-type containing 3)
- KIR2DL3 (killer cell immunoglobulin like receptor, two Ig domains and long cytoplasmic tail 3)
- SLC68A1 (solute carrier family 68 member 1)
- SLITRK5 (SLIT and NTRK like family member 5)
- STEEP1 (STING1 ER exit protein 1)
- QTRT1 (queuine tRNA-ribosyltransferase catalytic subunit 1)
- ANXA2P3 (annexin A2 pseudogene 3)
- SETBP1 (SET binding protein 1)
- ABCB4 (ATP binding cassette subfamily B member 4)
- IL12RB1 (interleukin 12 receptor subunit beta 1)
- TIAM2 (TIAM Rac1 associated GEF 2)
- WASF3 (WASP family member 3)
- VEZT (vezatin, adherens junctions transmembrane protein)
- LOXL3 (lysyl oxidase like 3)
- GPR27 (G protein-coupled receptor 27)
- LOC730101 (uncharacterized LOC730101)
- NEUROD4 (neuronal differentiation 4)
- YY2 (YY2 transcription factor)
- PLEKHF1 (pleckstrin homology and FYVE domain containing 1)
- SOX12 (SRY-box transcription factor 12)
- RFNG (RFNG O-fucosylpeptide 3-beta-N-acetylglucosaminyltransferase)
- JAM2 (junctional adhesion molecule 2)
- KIF24 (kinesin family member 24)
- DECR2 (2,4-dienoyl-CoA reductase 2)
- DUSP8 (dual specificity phosphatase 8)
- TMEM53 (transmembrane protein 53)
- TMEM120B (transmembrane protein 120B)
- PGAP4 (post-GPI attachment to proteins GalNAc transferase 4)
- OPRPN (opiorphin prepropeptide)
- CCDC106 (coiled-coil domain containing 106)
- FES (FES proto-oncogene, tyrosine kinase)
- CHST1 (carbohydrate sulfotransferase 1)
- TMC5 (transmembrane channel like 5)
- B4GALT2 (beta-1,4-galactosyltransferase 2)
- NOD2 (nucleotide binding oligomerization domain containing 2)
- BTF3P11 (basic transcription factor 3 pseudogene 11)
- HAAO (3-hydroxyanthranilate 3,4-dioxygenase)
- NDE1 (nudE neurodevelopment protein 1)
- RAB17 (RAB17, member RAS oncogene family)
- UNC119 (unc-119 lipid binding chaperone)
- FCGR1A (Fc gamma receptor Ia)
- PDGFD (platelet derived growth factor D)
- BEND5 (BEN domain containing 5)
- TNFRSF13B (TNF receptor superfamily member 13B)
- H4C5 (H4 clustered histone 5)
- NUPR1 (nuclear protein 1, transcriptional regulator)
- CNPY4 (canopy FGF signaling regulator 4)
- POU5F1B (POU class 5 homeobox 1B)
- FAM13C (family with sequence similarity 13 member C)
- HSPBP1 (HSPA (Hsp70) binding protein 1)
- PPP1R3C (protein phosphatase 1 regulatory subunit 3C)
- HAMP (hepcidin antimicrobial peptide)
- LY6G6C (lymphocyte antigen 6 family member G6C)
- CEP97 (centrosomal protein 97)
- LOC100286895 (cell division cycle 27 homolog pseudogene)
- ZFTA (zinc finger translocation associated)
- POR (cytochrome p450 oxidoreductase)
- HDAC7 (histone deacetylase 7)
- CLCA1 (chloride channel accessory 1)
- KCNN1 (potassium calcium-activated channel subfamily N member 1)
- ZNF862 (zinc finger protein 862)
- CYP2B7P (cytochrome P450 family 2 subfamily B member 7, pseudogene)
- C5AR1 (complement C5a receptor 1)
- ELK4 (ETS transcription factor ELK4)
- CFAP69 (cilia and flagella associated protein 69)
- IFNA14 (interferon alpha 14)
- FCHO1 (FCH and mu domain containing endocytic adaptor 1)
- PDE6C (phosphodiesterase 6C)
- GABRA2 (gamma-aminobutyric acid type A receptor subunit alpha2)
- GNG7 (G protein subunit gamma 7)
- MYL5 (myosin light chain 5)
- PLCB3 (phospholipase C beta 3)
- CPEB3 (cytoplasmic polyadenylation element binding protein 3)
- B3GALT4 (beta-1,3-galactosyltransferase 4)
- CDO1 (cysteine dioxygenase type 1)
- RHBDF1 (rhomboid 5 homolog 1)
- SLC12A7 (solute carrier family 12 member 7)
